Organism: Homo sapiens
Source: Enrichr library LINCS L1000 Chem Pert
Set type: genes differentially expressed after treatment with a drug or compound
Resource: https://clue.io/

Up-regulated or higher (19):
ADH5, ATP6V1E1, AURKA, CCND1, CRY2, DBI, DDX4, DNAH3, GALR1, KDM4A, KLHL26, MAGOHB, NOTCH1, NPRL3, NRP2, PDE4DIP, PRR14L, TJAP1, WWOX

Down-regulated or lower (25):
- AKT1 (AKT serine/threonine kinase 1)
- APBB2 (amyloid beta precursor protein binding family B member 2)
- ARHGAP28 (Rho GTPase activating protein 28)
- ARID5B (AT-rich interaction domain 5B)
- CASP6 (caspase 6)
- CDKN2D (cyclin dependent kinase inhibitor 2D)
- CENPS (centromere protein S)
- CLDN7 (claudin 7)
- DNAAF2 (dynein axonemal assembly factor 2)
- FBN1 (fibrillin 1)
- GART (phosphoribosylglycinamide formyltransferase, phosphoribosylglycinamide synthetase, phosphoribosylaminoimidazole synthetase)
- GATA3 (GATA binding protein 3)
- GREM2 (gremlin 2, DAN family BMP antagonist)
- HOXA10 (homeobox A10)
- JPT2 (Jupiter microtubule associated homolog 2)
- MTERF3 (mitochondrial transcription termination factor 3)
- NOS3 (nitric oxide synthase 3)
- P4HTM (prolyl 4-hydroxylase, transmembrane)
- PHKB (phosphorylase kinase regulatory subunit beta)
- RASGRF1 (Ras protein specific guanine nucleotide releasing factor 1)
- RRP1B (ribosomal RNA processing 1B)
- SH3BP5 (SH3 domain binding protein 5)
- SMNDC1 (survival motor neuron domain containing 1)
- SPEN (spen family transcriptional repressor)
- ZXDB (zinc finger X-linked duplicated B)

Gene list: CPC013 PC3 6H-BRD-K19540840-10.0
